Organism: Homo sapiens
Source: Harmonizome dataset LINCS L1000 CMAP CRISPR Knockout Consensus Signatures
Set type: gene perturbation
Association: gene-gene associations by differential expression of gene A following perturbation of gene B
Measurement: gene expression by L1000 assay

Increased expression (250):
XIC, GNAS, EIF2S3, TFPI2, PLAT, WFDC2, SERPINA1, TACSTD2, CHP1, S100A2, LEF1, AQP3, RGS4, CYP4B1, STC1, PITX3, ABHD4, KRT19, GPRC5A, SCGB2A1, S100A8, MMP9, IFI16, SELENBP1, LCN2,
CD74, SLC2A3, EHF, RETREG1, CXCL8, ATF3, IFITM1, H2BC5, TAC1, NVL, CA12, CDKN1A, FN1, S100A10, CAMK2N1, SERINC5, COL6A3, COCH, CEMIP, CSTA, ALAS2, SLC4A1, MUC1, GADD45A, MVP,
MKNK2, DMBT1, PROM1, IFITM3, SERPINH1, MIR22HG, CFB, CRABP2, DDIT3, SCNN1A, LTF, PEG10, LXN, CEACAM7, ELF3, MLF1, PDZK1IP1, SLPI, BCL3, FOLR1, TNFAIP3, IL7R, PLAUR, SERPINA3, TFRC,
LMO2, TBX2, CFI, OLFM4, TPPP3, PNMA2, KLF5, TCF7, SLC2A1, EYA2, PLAAT4, ALOX5, LOXL2, CTNNAL1, NIBAN1, TGFBI, IL6ST, AHSP, IL1B, MUC4, VEGFA, TICAM1, IL6, CHMP4A, H2BC12,
TSC22D1, LGALS3, PRAME, EZR, TUBA1A, HLA-DRA, PHLDA2, S100A11, HK2, CD9, MMP7, NPEPL1, CCL20, ADORA2B, CNTN1, EIF5A, RIPK4, AUTS2, ID3, IFITM2, DYNLL1, TSPAN1, SYNE3, PUDP, OSBPL10,
CYP27B1, COL1A2, SGCE, OSTF1, IKBKE, SCGB1A1, MAP4K4, SMC1A, HCK, CCNB1IP1, SMAGP, FXYD3, NKX3-1, ZNF185, IGLL1, LSM5, PLEKHA5, IL1RN, ADD3, BAMBI, C1orf54, STK17A, S100A9, POSTN, PFKFB3,
PRKAR2B, DNAJC3, SPARC, THBS2, RCAN1, DKK1, PGAP6, H1-2, CNIH4, HSD11B2, ECM1, DNAJB9, RGS3, TNFRSF10B, AP1S1, SLC44A4, KRT17, EGFL6, CRABP1, KRT13, ATP6V1F, GPNMB, SDCBP, RGS10, GEM,
DYRK3, CLCA4, PPP1R13B, LPXN, PPP1R15A, HSPA6, GAS7, DLX2, ARF3, PENK, MICAL2, PLCB1, KLHL24, KRT5, DENND1B, CDH6, MAPK1, CASP2, NEU1, PRUNE2, LARP6, BEX1, SINHCAF, PMAIP1, NME5,
UPP1, EMP1, ASNS, CLDN7, PRDX2, ZMYM5, ARL6IP5, TNFRSF12A, ELOC, FGF9, ZNF395, MAGEA10, DBN1, MFSD1, NUTF2, CD36, ST6GALNAC2, G0S2, BPHL, REL, TRIB2, ADAMTS1, SLC35G2, EPHX1, SGK1,
IGFBP2, HLA-B, LAMB3, ENC1, FABP5, PCP4, STC2, OSMR, CYP1A1, MRPS33, STYXL1, KRT14, CRYBG1, SPOCK2, TOX, HSPH1, IL13RA2, ARPC3, CD3D, RGCC, NEFM, SNHG32, TMPRSS4, PLEKHB2, SH3GLB1

Decreased expression (250):
RPS4Y1 EIF1AY KDM5D ZNF589 DDX3Y PBX1 GATM SRC CXCL11 NTS TM4SF4 CPS1 HPGD HERC5 IKZF1 DAPK1 LGR4 AKR1B10 GBA1LP NOVA1 CXCL5 IFI44L SFRP1 IRS1 IL15
CXCL9 NUSAP1 PRDX4 CLU NTRK2 TFF1 SUB1 PER3 AKR1C3 GAS1 COL4A3 AZGP1 CD40 IMPA2 COQ8A CBS CYP2C9 CASP10 CAV1 USP9Y LUC7L3 RFC5 CFH SNRNP70 ANXA10
CDK5R1 GBP1 ACOT9 PDZK1 LIG1 SLAMF7 ALDOB TENT5A OLFM1 EEF1A2 CD38 IGF1 AADAC INSR TARDBP FAM30A OAS1 IDO1 AKAP7 ZBTB20 BST2 SLC16A1 MCM5 SLC27A2 HEPH
ISG15 THAP11 SLC39A14 MFAP5 NR2F1 CSF2RB APOD S100P KCNJ16 TSPYL5 RB1 CGA NCAPD3 DUT GOLM1 CEP55 BMP6 PBX3 SETBP1 CREB3L2 CAV2 CXCR4 GAL SNRPA SULT1C2
HSD17B2 CDK5RAP3 AGPAT5 PHACTR2 KANK1 APLNR CYP2E1 MS4A4A CCL8 CPSF1 RASIP1 MCM7 AKR7A3 CYP3A4 ARHGAP29 TFF2 GPRC5B GZMB PCLAF NANOG CEP15 ACTC1 BLM ITM2A ANOS1
CBR4 SUV39H1 TPD52 ALDH1A1 OAS3 DMD RPL10 ADAMTS5 RPS6KA2 PNISR SAMD4A CXCL10 RXRA HIP1R STAT4 NFIB PDE4DIP NOTCH2 HHEX SELENOW ACADVL SEC16A ACAD8 ORM1 EXTL2
CEBPA MSN VWF FXYD6 GINS2 HERC1 LMNB2 ADCY2 TIMP4 PIAS1 CFHR2 C1orf115 ICMT MYBPC1 UCKL1 CAMKK2 GRIA2 RBFA PDE8B ZBTB16 ZBED1 ENPP1 ASF1B HTATIP2 KYAT1
ADAMDEC1 POLR3G PDGFRL GLS ERBB2 TACC1 AURKA RUFY3 HDAC4 ELP1 FGL1 GPX3 ADGRG6 H1-10 TYMS ITIH2 HPX VKORC1 NME3 PON1 TYMP NACC2 CRYBG3 HMG20B KLK5
MT1E ENO3 HNMT WDR6 CXCL12 POGLUT2 TRIO CPQ KIF14 FIS1 CCL4 PMP22 PRC1 GLB1 CCNF MT1M RSAD1 CUTC PTPRZ1 FANCL FHL1 PRKY CDC20 MCTP1 HAL
IFIT1 TEX30 NKTR PDE4B EHHADH YTHDF1 TXNDC9 PILRB CCL19 MMRN1 PLD3 OLIG2 IDH2 ADORA3 SOX13 XAF1 SEPTIN10 FAM3C SPART CENPX FSCN1 ADGRL3 ENTREP1 PER1 CCNA2

Set: GABRR3
gamma-aminobutyric acid type A receptor subunit rho3 (NCBI Entrez Gene Database, 200959)
Link: https://ncbi.nlm.nih.gov/gene/200959
